Genes Changed In Sst/Npy-expressing Interneurons Of zQ175DN Vs WT PMID32681824
Homo sapiens, Enrichr library HDSigDB Human 2021

Study: PMID:32681824
Set type: gene signatures collected for Huntington's disease research
Resource: https://www.hdinhd.org/

Genes (802):
PLXNA4, PSMD14, SLC4A7, ITPR1, DENND5B, SNX21, ZNF236, ADK, DNAJA3, CDH9, SYN3, SORBS1, MEF2A, CACNA1B, DGKG, UBXN7, ATPAF1, DTD1, ARPC1A, KDM5C, DDX39B, NEK9, CNTN5, CDKL1, CPLX1,
TAF6, ANO4, NKAIN3, GRK5, OXR1, ZDHHC14, SLC22A17, CHSY3, KIAA1328, PDE4A, HERC4, ZNF398, ZFR, MT-CYB, KDM1A, HEATR6, ZC3H6, SLC35F3, EPM2A, GAB3, RBM28, AFF2, ADAMTS10, FUS, BTRC,
RBMS3, ACBD5, ATP6V0B, TIA1, KCNAB1, MBD5, CPEB3, EEFSEC, RASGEF1A, BIRC6, GRK3, KCNIP3, AMY2B, SPTBN1, CADM2, KDM5D, NTM, GLUD1, BTBD9, SIPA1L3, ERC1, MDH1, RGS9, FBXW8, RBM6,
KANSL1, FARP1, CDC37L1, ATP2B2, LRRTM4, GSK3B, TRAF6, ZCCHC18, RARB, C2CD3, PAK3, PAFAH1B1, PHIP, GRIN2B, FXYD6P3, SYNE1, ZNF536, GRB2, TMEM179, CAMKMT, FKBP5, NSF, RUNX1T1, TRPC7, LDAH,
RAB27B, LMTK3, PCLO, CUEDC1, PRRC2B, DENND1B, SH3GLB1, PIK3C2A, PCNX1, EVL, SPTB, VWA5B2, MAP3K13, NDFIP2, LRRC4C, FLRT2, SUPT3H, RASA1, CDK19, CHD4, FGD4, CHD2, VSTM2A, ZNF641, C2CD5,
TEX9, CARMIL1, DCTN4, SNX4, CAMK2D, NRG1, UBE2E2, TNIK, YES1, RASGEF1B, MYO1C, NUP214, FHIT, ATRN, ARID5B, RIPOR2, FAM193A, PPP4R4, BRD10, CUL5, CDC42SE2, ATXN10, LRBA, COL25A1, CYFIP1,
PPP1CB, SEL1L, SLC8A3, KDM3B, CCSER1, SAMTOR, DLST, NEGR1, B3GAT3, KLHDC10, DENND1A, NIPBL, RGS7BP, AGO1, GIPC2, EIF5B, UBC, UHRF2, GSPT1, RNF169, DPP10, GLMN, CADM1, CNTNAP3B, ZNF804B,
RANBP17, RPS6KA3, SON, MCTP1, PSMB7, MED27, CBFA2T3, ATP1B1, SRRM2, KIRREL3, PTPN1, ZRANB2, KCNB1, AIG1, JAKMIP1, TANGO2, MKLN1, PTK2, KCTD16, ZEB1, PTPRJ, UBE2H, SGCE, EXT1, PRPF40A,
RPGR, FAM168A, PPP1R12A, DGKE, TTC14, UBR3, SCRN1, DTNB, ABAT, ABHD18, LRRC49, SPOCK3, STK39, ERP44, WWC1, EPHA10, NELFB, RBFOX3, GALNTL6, UNC79, XRN2, PITPNC1, CDKL5, KCNC3, CAMKK2,
OTUD7B, EEF1A2, NAV2, AHI1, TRPM3, ANKHD1, SMARCA2, PLPPR5, SELENOT, SLMAP, KIF1B, TDRD3, CYFIP2, OTOF, DIAPH2, XRN1, ZNF207, NLK, SYTL5, PLEKHA6, HMGCLL1, SHTN1, GPM6A, SLC7A6, CHD6,
RAB3GAP1, EZH1, PPP6R3, HMGN1, ADCY5, NFASC, TRPC5, RTF1, TRAPPC9, GPATCH8, EPHA4, ANKS1A, ZMIZ1, DCAF17, NOVA2, ZSWIM5, PSIP1, USP45, WDTC1, NAA35, TNRC6A, MAP4, MICAL3, ADAM22, CDK11A,
UPP2, EMC4, SLAIN2, SUPT6H, FER, RASA2, TIMMDC1, ANKHD1-EIF4EBP3, RMDN1, CST3, ADGRB3, DZANK1, ASB8, LUZP2, SLC2A3, KCNIP4, ZNF804A, GNAO1, PRRC2C, SLC30A5, PHF1, SCD, CNTN1, DPYSL2, L3MBTL4,
SYN2, WDFY3, HAP1, SH3RF1, EIF2B4, LARP4B, HLCS, CADPS2, PTPRG, RALA, PCBP3, FAM13C, KLF8, ZNF672, GAREM1, TMCC1, SH3GL1, PKP4, SLC24A5, AFTPH, ASTN1, AP2A2, SNTG1, PCDH7, HOMER1,
EP400, NBAS, MGAT4C, GRM7, MEGF8, TBC1D24, ROBO2, ROBO1, EEF2K, KDM4C, CNTNAP3C, SCMH1, HNRNPA2B1, ARHGAP44, MTCL1, CCDC88A, CACNG4, GYS1, WDR47, FAM120C, TNKS2, ENOX1, LNPEP, MYO9B, CAMKV,
RNF214, STX16, CNOT4, PTPRA, MSANTD2, RNPEP, HSPA8, NTNG1, RHEB, DRD1, ZMYM2, KCNMB2, CDK11B, GULP1, LARP1, OPCML, UBN2, FRMPD3, MAPT, UBE2V2, GLYR1, PCDH11X, HMGCR, WWOX, PRKAG2,
AGFG2, GGT7, NEXMIF, EDA, ELAPOR2, KLHL29, ANK1, NCK2, RAB11A, FXYD6, IQSEC3, AFG2A, PHACTR2, GLS, PUS7, ZDHHC17, OLFM2, LCOR, CAMK2N1, KMT5B, DMXL2, TAF15, WDR45B, LY6H, ME3,
TET3, CCDC85A, ZNF483, PABPC1, DENND6A, KCNQ2, TRIM33, EXOC5, KIAA0825, TXNDC11, MYT1L, TTR, DSTYK, ABCB7, AHCYL2, ADCY8, AMY1A, AKAP9, UBR1, DNM3, MGAT5, CCNY, SNAP25, TNRC6C, KCTD8,
CLSTN2, UBB, AHCTF1, HS3ST4, FOXP1, PDZD8, RGS7, ST3GAL4, SCN9A, GNAL, SIAH3, MAN1A1, SH3RF3, PHC2, PKIG, DCAF5, CDH10, MFAP3, HS6ST3, PPP3CA, LONP2, PIP4K2A, PTPRR, COX6A1, ARHGAP26,
ST3GAL3, ACTR2, SCAMP2, ZNF395, ATG2A, SPRED3, TMOD2, VWA8, AMY1C, MTUS2, PTPRM, PBX1, DDX1, ZDHHC20, PDZD4, IGF1R, PCP4, TAOK3, MCC, ZCCHC12, MAGI2, INO80D, SLC24A2, NKTR, CBX5,
MAP4K5, THSD7A, MED13L, S100PBP, EHMT1, SUSD4, CASK, ARHGAP17, MED12L, ZNF644, DPYD, TBCK, PDHB, CLASP2, RAB3C, DLC1, XKR6, FAF2, GGPS1, ZMAT4, TOX, EVI5, STAU2, SWT1, BRD1,
ECSIT, PURA, XPR1, CPNE4, NXPE4, USP15, GALNT11, CPNE5, UQCC1, NPY, GRM5, ARHGEF12, ATXN1, VMP1, ZNRF1, TANC2, SERPINB6, PCDH9, ABHD6, GLUD2, KDM6A, SEC61A2, LARGE1, CUL3, NTN1,
IL1RAPL2, TLN2, KLF7, BAZ1B, NXPH1, PIK3CA, BASP1, TP53BP1, SLC1A1, WNK1, GRIK1, HTT, ORC4, NT5C2, ANKRD12, CPNE8, KIFAP3, ULK2, CPEB1, SLC3A2, GRIK4, NMT2, SLC12A5, PCSK1N, U2SURP,
GFPT1, PCGF5, NMNAT2, SSU72, TTC3, MIGA1, KANSL3, PPP1R14C, PNRC1, TBC1D9, U2AF1, AMY1B, NTRK3, PPP2R2C, AK5, CNTNAP3, RTL4, MACF1, LUC7L3, MAP4K3, TERF1, BCR, IL1RAPL1, STX18, GRAMD1B,
ATAD2B, FOCAD, USP14, AR, TENM1, DNAJC7, SLC2A14, EPHA5, FBRSL1, PABPC3, PI4KA, PTPN5, PRUNE2, REEP1, FLOT2, CACNA1C, GNB1, SERTAD2, PITPNA, SNX32, FGF13, INPP4A, ZNF462, GKAP1, COLEC12,
REEP5, PPP2R5E, ANKRD44, CEP112, SORCS1, USP40, VPS13B, JPH4, FGF12, LONRF2, TSPAN7, RNPEPL1, FBXL20, RABGAP1, CACNA2D1, EIF4G3, PRKACB, MBNL1, RSRP1, ORC5, HIPK2, NRF1, UBR5, CHD1, DSCAM,
AEBP2, FBXW7, CDH18, TSHZ2, ARHGEF7, PNKD, DLGAP2, AMY2A, PXK, NRIP1, ST6GALNAC5, RAB3B, SCN2A, CACNG3, ALK, SAMD12, PLCL2, LRP1B, SENP7, AP1AR, CACNA1E, KIF3C, DAPK1, CTDSPL, ARHGEF9,
NRG3, CNTNAP5, NALCN, SIPA1L1, PARP8, ZC3H15, ERO1A, ARNT2, MICU1, EPHA6, HDAC9, TBC1D23, TNR, AKAP11, BRINP2, TSC2, CACNA1D, PENK, CELF4, NR2C2, PODXL2, UBAC2, GALNT18, DOT1L, CSMD3,
GRIN2A, MINK1, PHACTR1, DAGLA, CACNB3, PHACTR3, ELMO1, HS3ST2, TENM4, IGSF21, SCN3A, PNISR, SETD3, SAMD4A, LGALS8, PDS5A, SYT14, HERC2, COPG2, SLC30A7, AARS1, ZC3H13, FUBP1, AFAP1, GABRB2,
PCDH17, FSTL5, TRIM3, FOXN3, CAMK2B, SCARB2, ARB2A, GNPTG, THOC7, SMG6, KIAA1958, CTR9, LRRTM3, BABAM2, CDH13, PTPN12, CNOT1, CNTN4, ERC2, SCAF11, MT-CO1, STMN3, GOLM2, RABL6, ABCA8,
RUFY1, DNM2, PPP2R2D, SENP5, CPEB4, ERI3, RUFY3, GNS, RHOT1, GALNT17, SPTAN1, CDH11, ENOX2, SEMA6D, SNX3, GTF3C1, SORCS2, FRMPD4, HIBADH, PRICKLE2, NNAT, DGKB, MPHOSPH9, RBFOX1, WIPF3,
GDPD1, UTY, CEPT1, TAOK1, PUM2, CSMD1, SNX10, PCDH11Y, SDHA, HS2ST1, TMEM130, EPB41L1, IQSEC1, ARHGEF1, FAF1, RIMS4, TBC1D30, SPPL3, GRM1, MEIS2, SH3GL2, HDAC3, SST, THRB, RPS6KA2,
AKT3, SFMBT2, CIT, KIF13A, BTF3L4, NCOR1, HIVEP2, PARP11, NUFIP2, GAA, STXBP1, NLGN1, CNTN2, APC, SNTB2, RORA, ATP9B, SLC35F1, PFKP, ATF2, IDE, B3GALT1, RIC8B, CAMK2A, ADARB1,
SYT16, ADAMTS6
